Gene list: Tubulin inhibitor 6_H4
Species: Homo sapiens
Database: Harmonizome dataset Tahoe Therapeutics Tahoe 100M Perturbation Atlas
Description: Tubulin inhibitor 6 perturbation in H4 cell line (Tahoe Therapeutics)
Set type: drug perturbation
Association: gene-drug perturbation associations by differential expression of gene following drug perturbation
Measurement: gene expression by RNA-seq

Increased expression (100):
IGFBP3, GBE1, ASPH, COL6A3, PLOD2, BACE2, AKAP12, P4HB, HDAC9, SDC4, BNIP3L, FNIP1, STC1, COL5A1, GOLGB1, FNDC3B, KYNU, IGF2BP3, VEGFA, NALF1, EXT1, ITGB3BP, TTC3, ZCCHC7, HSP90B1,
RABGEF1, PRELID2, TPM3, PPP1R15A, DSCAM, DTNA, ZSWIM6, CEMIP, DOCK5, INTS6, CANX, PTPRD, FAM219A, XKR6, HIVEP2, SERPINE1, PMM2, ZNF395, ARHGAP22, AKAP9, HNRNPA1, RUNX1, LIMS1, ZNF841, APLP2,
UMAD1, MON2, PGM3, GPATCH2L, MACF1, BBS9, B2M, HYCC1, GFPT1, SRP54, SPMIP6, EHBP1L1, MYO9A, NEDD4, SLC2A1, SCFD1, LRRTM4, PICALM, STXBP1, SEC31A, UBAP2, COG6, MYH9, HERC4, C1S,
PCBP3, PDLIM5, PCBP2, GYS1, DNAJC5, TRPC1, ZNF432, POFUT4, SEC23A, ARHGAP32, SEC24D, ZNF638, SLC35F5, GLRX, ZFYVE28, NFE2L1, HYOU1, FAM13A, COPA, LRBA, USO1, PHF3, MYCBP2, KDM4C, APP

Decreased expression (100):
FTL, TMSB10, HSPA5, GAPDH, VIM, CXCL8, FN1, PTMA, GARS1, NDRG1, TPM4, RPLP1, MAP1B, MKI67, ANXA2, NAMPT, NUCKS1, TXNRD1, TUBB, CALM2, RPL35A, PKM, RPS24, TPI1, ALCAM,
GNAS, SLC7A11, TOP2A, DST, TNNC1, S100A10, RPL28, TPT1, RPLP2, WSB1, SEMA3A, RPL31, RPS13, RPS8, H3-3B, RPS6, PGK1, RPL34, ANLN, TAX1BP1, HMGA1, ARL6IP1, IGF2, SEPTIN7, MAP3K2,
HIF1A, SBF2, CKAP4, RPS23, S100A6, STK17A, GRB10, YWHAZ, CHCHD2, RPS25, RPS19, INHBA, EIF1, LMNA, TIMP1, PTCHD4, PTPRG, RPL38, PDIA3, IER3, MAP4, MDM2, LMAN1, CENPF, RPL11,
NLGN1, YWHAB, RPL37A, HNRNPH1, NAV3, RPS5, USP3, ERO1A, HIBADH, RPL9, CALM1, RPL23, CENPE, RPL32, DLG1, SLC25A36, PRRC2C, ZMYND8, CBX3, RTN4, PDE4D, CAVIN1, PTPN12, RPS27A, RRBP1
